Organism: Homo sapiens
Source: Enrichr library RummaGEO DrugPerturbations 2025
Set type: genes differentially expressed after treatment with a drug or compound
Resource: https://rummageo.com/

Up-regulated or higher (1236):
AACS AAMDC ABCA1 ABCD4 ABHD14A ABHD15 ABHD3 ABHD4 ABLIM1 ABTB1 ACAA2 ACADM ACADS ACADVL ACD ACP5 ACSF2 ACSM3 ACSS1 ACVR1B ACVR2B ADA2 ADAM17 ADD3 ADGRE5
ADH5 AFF1 AFF3 AFF4 AFMID AGO4 AIDA AK3 AKAP12 AKAP7 AKR1A1 AKR7A2 ALAD ALDH3B1 ALDH5A1 ALDOC ALG10B AMFR AMIGO3 ANAPC15 ANKRA2 ANKRD13A ANKRD37 ANKRD50 ANXA11
ANXA2 ANXA5 AP2B1 AP3B1 APAF1 APBB2 APOL1 APOL2 APOL3 APPL2 ARHGAP12 ARHGAP5 ARHGEF17 ARID5A ARID5B ARL6IP4 ARL6IP6 ARMC7 ARMCX3 ARRDC2 ARRDC3 ASDURF ASXL1 ATF4 ATF6B
ATG13 ATG2A ATM ATOSA ATOX1 ATP5MC2 ATP5PF ATP6V1C1 ATP6V1H ATRX ATXN3 ATXN7L1 AZIN2 B2M BABAM1 BACH2 BAG3 BAZ2A BBC3 BBS2 BBS7 BCAS4 BCKDHA BCL2 BCL9
BCOR BDH2 BECN1 BET1 BHLHE40 BICD2 BIN2 BKGD BLNK BLOC1S1 BLVRB BMF BMP3 BMP7 BNIP3 BNIP3L BRD2 BRD8 BRIP1 BROX BRPF3 BRWD1 BSDC1 BTBD6 BTG1
BTG2 BTN3A1 BTN3A2 BTN3A3 BUB3 C10orf71 C12orf57 C14orf132 C16orf89 C17orf58 C19orf38 C2CD5 C2orf68 C5orf24 C5orf34 CABLES1 CACFD1 CALCOCO1 CALCOCO2 CALHM3 CAPN5 CARHSP1 CASP4 CASP6 CBFA2T2
CBLN3 CBR3 CCDC112 CCDC117 CCDC191 CCDC28A CCDC71L CCNDBP1 CCNG1 CCNG2 CCSER2 CD27 CD38 CD46 CD55 CD59 CD63 CD79A CD81 CD9 CDC25C CDC42EP1 CDHR1 CDIPT CDK2
CDKN1B CEACAM1 CEMIP CENPQ CENPU CERT1 CHCHD7 CHD6 CHIC2 CHL1 CHLSN CHMP1B CHMP5 CILK1 CIMIP2A CIPC CIRBP CIRSR CITED2 CITED4 CKS1B CLDN12 CLDND1 CLEC1B CLEC2D
CLIC4 CLN5 CLPX CNOT8 CNRIP1 COL9A3 COLEC11 COMMD6 COPB1 COQ10A COQ8A COX4I1 COX6C COX7A2 COX7C CPNE2 CPNE3 CPPED1 CPSF6 CREB3L4 CREBL2 CREBRF CREG1 CRIPT CRNKL1
CRTAC1 CSNK1E CST3 CTBS CTDSP2 CTNNA1 CTNNAL1 CTNNB1 CTSF CTSO CTSS CTTN CUL4B CXCR4 CXXC4 CYB561D1 CYFIP1 CYTH1 CYTH2 DAB2IP DAW1 DAZAP2 DBT DCAF12 DCAF15
DCAF8 DCK DCXR DDAH2 DDB2 DDIT3 DDIT4 DDTL DDX3X DDX3Y DEDD2 DENND10 DENND11 DENND2A DEPDC7 DEPP1 DERL3 DHX40 DIPK1B DIRAS1 DLL3 DLL4 DMD DNAJB4 DNAJB9
DNTT DOK3 DOK7 DORIP1 DPEP2 DPY30 DRAXIN DSCAM DSTYK DUSP12 DYNC1I2 DYNC1LI2 DYRK1B E2F1 EAPP EDEM1 EEF1A1 EEF1B2 EEF1G EEIG2 EIF2AK1 EIF2D EIF3E EIF4A3 EIF4EBP3
EIF4G2 ELAPOR1 ELF2 ELL3 ELOB EMD ENC1 ENY2 EPB41 EPC1 EPC2 EPDR1 EPG5 ERC1 ERCC5 ERCC6 ERGIC3 ETS1 EVI2A EXOSC5 EZH1 FAM117A FAM177B FAM219B FAM228B
FAM43A FAM53C FAM8A1 FANCI FAU FBP1 FBXL20 FBXL3 FBXO2 FBXO25 FBXO3 FBXO32 FBXO46 FBXO8 FCGBP FCGRT FCMR FCRLA FGD3 FIG4 FKBP8 FLCN FLT1 FLVCR2 FMR1
FNBP1 FNIP1 FOS FOXN3 FOXO3 FOXO4 FOXP1 FRAT1 FRAT2 FTH1 FTL FUNDC1 FURIN FZD7 GABARAPL1 GABARAPL2 GADD45A GALC GALNT2 GAPDH GARRE1 GATAD1 GCSAM GDI1 GGA2
GIGYF1 GLCCI1 GLMP GLRX GLUL GLYAT GMFG GMNN GNE GNG2 GNG7 GNPAT GNPTAB GNS GOLGB1 GPANK1 GPATCH2L GPBP1L1 GPCPD1 GPR146 GPR18 GPR183 GPR19 GPR75-ASB3 GRHPR
GRK2 GSTM1 GSTM3 GSTO1 GSTP1 GSTT1 GUCD1 H1-10 H2AC6 H2AZ1 H2BC4 H3-3B H4C15 HACL2 HBEGF HBP1 HCK HCLS1 HDAC5 HDAC6 HDAC9 HECA HELB HERC5 HERC6
HERPUD2 HES6 HEXIM1 HIF1A HINFP HINT1 HLA-A HLA-B HLA-C HLA-DMA HLA-DOA HLA-DPA1 HLA-DQA1 HLA-DQB2 HLA-DRA HLA-DRB1 HLA-DRB3 HLA-E HLA-F HMCES HMGB2 HMGN1 HMGN2 HMGN4 HMOX1
HNRNPK HOMER2 HP1BP3 HPS1 HRK HS1BP3 HSD17B11 HSD17B4 HSDL1 HSP90AA1 HSPA13 HSPA2 IER2 IER5L IFI16 IFI30 IFI35 IFI6 IFIT2 IFNAR1 IFT57 IGBP1 IGF2R IGFL4 ILK
IMPDH2 ING3 ING4 INSIG1 INSM1 INSR INTS14 IP6K2 IQGAP1 IRAG2 IRF7 IRS2 ISG20 ISY1-RAB43 ITM2B ITM2C ITPRIP JADE2 JOSD1 JUND JUP KANK2 KANSL1 KANSL1L KANTR
KAT6B KATNAL1 KBTBD2 KCNA3 KCTD7 KDM3A KDM4A KDM5A KDM5D KDSR KIDINS220 KIF20A KIF3C KIFBP KLC4 KLF10 KLF11 KLF12 KLF2 KLF7 KLHDC3 KLHL21 KLHL24 KLHL6 KMO
KNTC1 KREMEN1 LAMP2 LAMTOR4 LAPTM4A LASP1 LATS2 LCN12 LDB2 LDLRAD4 LEF1 LEPROT LETMD1 LGALS1 LGMN LITAF LMBR1L LONP1 LPAR5 LPXN LRIG1 LRRC3 LRRC51 LRRC8A LRRC8D
LRRK2 LTA4H LXN LY9 LZTFL1 MACO1 MAD2L2 MAFG MAGED1 MAGED2 MAP1LC3B MAP1LC3B2 MAP2K6 MAP3K1 MAP3K13 MAPK1IP1L MAPK8 MAPKBP1 MARCHF8 MARCKS MARCKSL1 MARF1 MAT2B MBD6 MBNL2
MBTD1 MBTPS1 MCM7 MDH1 MDK MED18 MED21 MED23 MED25 MEI1 MEPCE METTL22 METTL23 MEX3A MEX3B MEX3C MFGE8 MFHAS1 MFNG MGST3 MICB MICU1 MID1IP1 MINDY1 MINDY2
MIS18BP1 MKRN1 MLLT11 MMAB MMADHC MMP12 MOAP1 MOB2 MORC3 MORF4L1 MORF4L2 MPG MPP3 MPZ MRE11 MREG MRO MRPL11 MRPL13 MRPS24 MSL3 MT2A MTERF2 MTSS2 MTURN
MVP MXD1 MXD4 MXI1 MYADM MYB MYC MYEF2 MYL12A MYL6 MYL6B MYLIP MZB1 MZT2B N4BP2 N4BP2L1 N4BP2L2 NACA NADK2 NAGLU NATD1 NBDY NBPF1 NBR1 NCAPD2
NCAPG NCOA3 NDFIP1 NDRG1 NDUFA1 NDUFA13 NDUFA2 NDUFB11 NDUFC2 NEIL1 NEK7 NEMP1 NFATC4 NGFR NIPAL3 NLRP1 NLRP4 NMRK1 NOAZFP NOP53 NOSIP NPAS1 NPC2 NPHP3 NPPC
NR1D2 NR1H2 NT5C3A NTAN1 NUAK2 NUB1 NUDT14 NUDT16 NUDT19 NUGGC NUP88 NUTM2F NYNRIN OAS1 OAS2 OAT OAZ1 OAZ2 OCIAD2 OGA OGFRL1 OGT OLFML1 OR4K13 ORAI3
ORMDL3 OSER1 OSGIN2 OTUD1 OXR1 P2RX7 PAIP2 PAIP2B PALM2AKAP2 PANX2 PAPOLA PARP14 PARP15 PARP6 PBXIP1 PCDH9 PCDHA4 PCDHGB7 PCGF5 PCLAF PCMTD1 PCMTD2 PCNT PCTP PCYOX1
PDCD4 PDK3 PDK4 PDLIM1 PDPR PEG10 PELI1 PELI2 PEX2 PFDN5 PFKM PGM2L1 PHACTR1 PHF21A PHF3 PHGDH PHPT1 PI4K2B PIEZO2 PIGU PIK3C2B PIK3C3 PIK3CA PIM2 PIM3
PINK1 PLA2G15 PLA2G2C PLA2G2D PLAAT4 PLAC8 PLCL2 PLEKHB1 PLEKHG1 PLEKHM3 PLIN2 PLP2 PLPP5 PLXNA3 PM20D2 PMAIP1 PMF1-BGLAP PNOC PNPLA2 PNPLA8 PNRC1 POGZ POLE4 POLR2A POU2AF1
POU2F1 PPDPF PPIA PPM1D PPME1 PPP1R15A PPP1R16B PPP1R9B PPP2R5C PRDM2 PRDM4 PRDX1 PRDX3 PRDX5 PREPL PRMT2 PRRG4 PSEN1 PSIP1 PSMB4 PSMB8 PSME1 PTOV1 PTPRE QPRT
RAB11FIP1 RAB30 RAB5B RAB9A RABGAP1L RACK1 RAG1 RAG2 RALGDS RANBP3L RAPGEF2 RASA2 RASAL1 RASD1 RASGEF1B RASGRP3 RAVER2 RB1CC1 RBM12 RBM20 RBM33 RBM38 RBM47 RBM48 RBMS1
RBP5 RC3H1 RC3H2 RECQL RENBP REPS1 REPS2 REST RETREG2 RETREG3 REXO2 RGS1 RHBDD1 RHEBL1 RHOB RHOBTB3 RHOH RHPN2 RICTOR RIN3 RIPOR1 RIPOR2 RLIM RMI2 RMND5A
RNF103 RNF11 RNF125 RNF13 RNF138 RNF185 RNF38 RNF41 RNF44 RNF5 RNMT RPL10A RPL11 RPL12 RPL13A RPL15 RPL18 RPL18A RPL21 RPL22 RPL23 RPL26 RPL29 RPL3 RPL30
RPL31 RPL34 RPL35A RPL36A RPL37 RPL37A RPL39 RPL5 RPL6 RPL7 RPL7A RPL9 RPLP0 RPLP1 RPRML RPS10 RPS11 RPS12 RPS13 RPS14 RPS15 RPS15A RPS16 RPS18 RPS19
RPS20 RPS21 RPS23 RPS25 RPS27A RPS27L RPS28 RPS3 RPS3A RPS4X RPS4Y1 RPS5 RPS6 RPS6KA5 RPS7 RPS8 RPS9 RPSA RRAGC RRAGD RRM2B RSL24D1 RTL10 RTL5 RTN3
RTN4 RTP4 RUBCNL RXRB RYBP S100A10 S100A13 S100A4 S100A6 S1PR1 S1PR4 SAMD9 SAMD9L SAMTOR SARAF SAV1 SCARB2 SCN3A SCOC SCPEP1 SDCBP SECISBP2L SELENOH SEMA6C SEPTIN1
SERF2 SERINC1 SERINC3 SERINC5 SERPINB1 SERPINB9 SERPINF1 SERPINI1 SESN3 SETDB2 SFTPA2 SGCB SGCE SH3BGRL SH3KBP1 SHMT1 SHMT2 SINHCAF SIRT1 SKIC3 SLC16A14 SLC16A4 SLC16A6 SLC25A21 SLC25A24
SLC25A36 SLC25A4 SLC2A4RG SLC36A4 SLC38A1 SLC38A2 SLC39A6 SLC3A2 SLC43A2 SLC44A1 SLC44A2 SLC44A5 SLC6A16 SLC8B1 SLFN13 SLU7 SMAD1 SMAD3 SMAD4 SMAD7 SMIM14 SMIM30 SNRPD2 SNRPN SNTB1
SNX15 SNX16 SNX2 SNX30 SNX33 SOD1 SORL1 SOX11 SOX4 SPAG5 SPAG9 SPATA20 SPSB3 SPTBN1 SQOR SQSTM1 SRGN SRP14 SRRT SRSF5 ST13 ST3GAL1 ST3GAL5 ST6GAL1 STAG2
STARD13 STARD7 STARD9 STAT2 STAT3 STAT6 STBD1 STING1 STK16 STK26 STK38 STMN1 STRIP1 STX5 SUMO1 SUMO2 SUPT7L SYF2 SYK SYNE1 SYNM SYNRG TAF4B TAF9 TAPT1
TBC1D15 TBC1D9 TBL1XR1 TCAF1 TCF20 TCF7 TCL1A TCP11L2 TCTN2 TEN1 TENT5C TEP1 TESK2 TFDP2 TGFBR1 TGIF1 THEMIS2 THOC3 TIMP2 TIPARP TLE4 TLE5 TLR1 TLR7 TM2D3
TMBIM6 TMCC2 TMEM123 TMEM131L TMEM135 TMEM255A TMEM263 TMEM50A TMEM52 TMEM59 TMEM60 TMEM94 TMPRSS3 TMPRSS9 TMSB10 TMT1A TMX4 TNFAIP8 TNFRSF10D TNFRSF13C TNFRSF14 TNFRSF17 TNFRSF21 TNRC6B TOB2
TOP2B TOR1AIP2 TP53 TP53INP1 TPPP TPRG1L TPT1 TRAM2 TRANK1 TRIM21 TRIM22 TRIM23 TRIM32 TRIM38 TRIM5 TSC1 TSC22D3 TSC22D4 TSPAN14 TSPO TSPYL2 TTC33 TUBA1A TUBA1B TUBB2A
TUBB2B TUFT1 TXN2 TXNIP TYK2 UAP1L1 UBA7 UBAC2 UBALD2 UBAP1 UBB UBE2H UBE2J1 UBE4B UBFD1 UBL7 UBR2 UBXN2A UBXN4 UBXN6 UBXN7 UCHL1 UFC1 UGDH UGP2
UHMK1 UHRF2 ULK1 UNC119B UNC13D UQCRH UQCRQ USF2 USP11 USP30 UTP25 UTRN UXT VAMP1 VAMP2 VANGL2 VASN VAT1 VCPIP1 VEZF1 VIM VNN2 VPS26A VPS28 VPS4B
VRK3 VSIG2 VSIR WASHC4 WBP1L WBP2 WDR11 WDR26 WDR45 WDR48 WDR54 WDR6 WDSUB1 WDTC1 WHRN WIPI2 WNT16 WSB1 XBP1 XPO1 YBX3 YIPF3 YPEL1 YPEL2 YPEL3
YPEL5 ZBED8 ZBTB1 ZBTB10 ZBTB18 ZBTB21 ZBTB44 ZC3H12A ZC3HAV1 ZDBF2 ZDHHC4 ZER1 ZFC3H1 ZFP36 ZFP36L2 ZFYVE1 ZKSCAN2 ZMAT3 ZNF106 ZNF212 ZNF217 ZNF234 ZNF532 ZNF580 ZNF608
ZNF614 ZNF615 ZNF627 ZNF638 ZNF703 ZNF714 ZNF736 ZNF740 ZNF821 ZNF836 ZSWIM4

Down-regulated or lower (684):
AAGAB, ABCC4, ABCD1, ABCE1, ABCF1, ABCF2, ABCF2-H2BK1, ACACA, ACLY, ACSF3, ACTG1, ACTR1A, ACTR3, ADAM19, ADAT1, ADGRG5, ADORA2A, ADRM1, ADSL, ADSS2, AEN, AFG3L2, AGPAT3, AHCTF1, AHSA1,
AK2, AKAP17A, AKIRIN1, ALDH18A1, ALDH4A1, ALG3, ALYREF, ANKLE2, ANXA6, AP1B1, AP3D1, AP3M1, APMAP, AREL1, ARFGAP3, ARHGAP17, ARHGEF1, ARID3A, ARMC6, ARPC4-TTLL3, ARPC5L, ASCC2, ASCC3, ATAD2B, ATAD3A,
ATAD3B, ATG101, ATP1B3, ATP2A2, ATP6V0D1, ATXN10, ATXN7L3, AZIN1, B4GALT2, BAD, BAZ1B, BCL11A, BLCAP, BOP1, BRCC3, BRMS1L, BUB1, BUD23, BZW1, BZW2, C11orf24, C8orf33, CAB39, CACTIN, CALU,
CAMKK2, CARM1, CARS2, CBFA2T3, CCDC47, CCDC86, CCNB1, CCNQ, CCT3, CCT5, CCT6A, CD151, CD320, CD82, CDC25A, CDC42SE1, CDCA7, CDKN3, CDPF1, CDR2, CHCHD3, CHD4, CHFR, CHID1, CHUK,
CIAPIN1, CKAP5, CLEC16A, CLEC17A, CLN6, CLPTM1, CLPTM1L, CLUH, CNOT9, CNPY3, COA7, COASY, CORO7-PAM16, CPSF2, CPSF4, CRELD2, CS, CSE1L, CSK, CTPS1, CTSZ, CTU2, CYBC1, CYCS, CYTH4,
DBNL, DCAF13, DCAF17, DCAF7, DDI2, DDX10, DDX18, DDX19A, DDX24, DDX39A, DDX41, DDX46, DDX50, DDX56, DENND1A, DENND4A, DESI2, DGAT2, DHX33, DHX37, DKC1, DNAAF5, DNAJA3, DNAJC10, DNAJC2,
DNM2, DOCK10, DOCK9, DOLK, DPH2, DPH3, DPP8, DPP9, DUS1L, E2F3, E2F4, E4F1, EBNA1BP2, EEF2KMT, EEFSEC, EFHD2, EFTUD2, EHD4, EID1, EIF2AK2, EIF2B3, EIF2S1, EIF2S3, EIF3A, EIF3B,
EIF3D, EIF3M, EIF4E, EIF4ENIF1, EIF4G1, EIF5AL1, EIF6, ELAC2, ELAVL1, ELOVL1, EMC1, EMC10, EMC8, EML4, EPS15L1, ERGIC1, ESRRA, ETF1, EXOC2, FAAP100, FAM3A, FARSA, FARSB, FASN, FBXO41,
FBXW8, FCHSD2, FCRLB, FLAD1, FOXK2, FTSJ3, FYTTD1, GALNT10, GART, GET4, GFM1, GGA1, GGA3, GMPPB, GNAZ, GOLIM4, GON4L, GOSR2, GPATCH4, GPS1, GRK3, GRK6, GRPEL1, GRWD1, GSE1,
GTPBP4, HAUS7, HEATR3, HIVEP1, HM13, HMGXB4, HNRNPA3, HNRNPAB, HNRNPF, HOOK2, HSPA4, HSPA9, HSPH1, HYOU1, ICE1, IDE, IDH3A, IER5, IFRD2, IKBKG, IKZF1, IL21R, ILKAP, INAFM2, INF2,
IPO13, IPO4, IPO5, IQSEC1, ISG20L2, ISOC2, ITFG1, IWS1, JMJD8, KAT8, KCTD5, KDELR2, KDM2A, KIAA0232, KIAA0930, KIF15, KIF2A, KLC3, KLF13, KLF16, KLHL14, KLHL18, KLHL5, KPNA2, KPNA4,
KPNB1, L3MBTL2, LAIR1, LAMP1, LARP1, LARP4B, LAS1L, LDLRAP1, LIG4, LILRB4, LMNB2, LONP1, LPCAT1, LRP8, LRPPRC, LRRC14, LRRC41, LRRC47, LRRC59, LRWD1, LSG1, LSM1, LSM12, LTO1, MAK16,
MAPKAPK2, MARS1, MAT2A, MCRIP2, MED27, METTL16, METTL2B, MFSD12, MGRN1, MIIP, MLEC, MOGAT3, MORC2, MPEG1, MPHOSPH10, MPRIP, MPV17L2, MRPL12, MRPL20, MRPL38, MRPL4, MRPL49, MRPS23, MRTO4, MTA2,
MTCH2, MTFP1, MTG2, MTHFD1, MTHFD1L, MTOR, MUSK, MYBBP1A, MYCBP, MYO1E, N4BP3, NAA10, NAA15, NAA40, NAPSA, NAT10, NAT9, NCBP1, NCLN, NDE1, NDST1, NDUFS1, NECTIN1, NFE2L3, NFKB2,
NFKBIB, NFKBIE, NIN, NLN, NOB1, NOC2L, NOC3L, NOC4L, NOL10, NOL6, NOLC1, NOMO2, NOP14, NOP16, NOP9, NOTCH1, NPLOC4, NPM3, NPR2, NSUN2, NTHL1, NUDC, NUDCD1, NUDT22, NUDT5,
NUP188, NUP210, NUP93, NUP98, NXT1, ODF2, OGFOD1, OLA1, PACSIN1, PAK1IP1, PAQR8, PARP12, PARVB, PCNX3, PCYT2, PDCD11, PDCD2, PEA15, PES1, PFAS, PGAM5, PGM1, PHF5A, PHGDH, PHRF1,
PIGK, PIGW, PIK3AP1, PIK3R3, PITPNA, PKP2, PLD4, PLEC, PLEKHA2, PLIN4, PLOD1, PMM2, PNO1, PNPT1, POFUT1, POLR1A, POLR1B, POLR2E, POLR3A, POLR3B, POLR3E, POLR3H, POLR3K, POLRMT, PPAN-P2RY11,
PPARGC1B, PPFIA1, PPM1G, PPP5C, PPP6R1, PPP6R2, PPRC1, PPTC7, PRELID3B, PRKAR1B, PRMT2IP, PRP4K, PRPF19, PRPF3, PRPF38B, PRPF40A, PRPF6, PRPF8, PRR3, PSMC4, PSMD1, PSME3, PSME4, PSMG1, PSMG3,
PTDSS1, PTDSS2, PTGES2, PTPN1, PTPN11, PTPN6, PTPRJ, PUF60, PUM3, PUS7, PWP2, PYCR1, PYGB, R3HDM1, R3HDM4, RAB5IF, RABEP1, RAC2, RANBP3, RANGAP1, RASSF2, RBBP5, RDH10, RELT, REXO4,
RFT1, RFWD3, RHOF, RHOT1, RIOX2, RMC1, RNASEH1, RNF126, RNF216, RNF40, RPN1, RPS19BP1, RPS6KA1, RPS6KA4, RPTOR, RPUSD1, RRN3, RRP12, RRP1B, RRP36, RRP7A, RRP9, RRS1, RUNX3, RUVBL1,
RUVBL2, SAE1, SAFB, SAMD1, SART1, SASH3, SCAF1, SCARB1, SCFD2, SCLY, SDF2L1, SEC14L3, SEC23IP, SEC61A1, SEC61B, SELENOI, SENP3, SETX, SF3B2, SF3B3, SF3B5, SFMBT2, SGTA, SH2B2, SH2B3,
SH3GL1, SH3TC1, SKIC8, SLC16A1, SLC19A1, SLC1A4, SLC20A2, SLC23A1, SLC25A11, SLC25A22, SLC25A39, SLC25A44, SLC25A5, SLC27A4, SLC2A6, SLC35B1, SLC35E1, SLC35F2, SLC38A12, SLC38A5, SLC39A14, SLC39A3, SLC43A3, SLC6A4, SLC71A2,
SLC7A1, SLC7A5, SLC7A6, SLC7A8, SMARCA4, SMC1A, SMC6, SMG5, SMNDC1, SND1, SNRPA, SNU13, SNX19, SON, SP140, SPECC1L, SPIB, SRFBP1, SRMS, SRPK1, SRSF1, SRSF7, SSR1, SSR3, STAT1,
STIMATE, STIP1, SUPT5H, SURF6, SYNGR2, TACC3, TAF7, TARDBP, TASOR2, TBCD, TBL3, TERF2, TEX2, THAP7, TIGAR, TIMM44, TIMM50, TKT, TLK1, TLR10, TM9SF2, TM9SF3, TMED3, TMEM138, TMEM185B,
TMEM214, TMPO, TMX2, TNS3, TOMM20, TOMM22, TOMM40, TOMM6, TOP2A, TP53I11, TRAF7, TRAP1, TRAPPC10, TRIM27, TRMT6, TRMT61A, TSLIG3A, TSR1, TTC3, TTF2, TTL, TTLL12, TTLL4, TUBB4B, TUBG1,
TUFM, U2AF1, UBE2C, UBE2G2, UBE2S, UBE3C, UBIAD1, UBLCP1, UBP1, UBQLN4, UGGT1, UNC93B1, URB1, URB2, UROS, USB1, USP13, USP15, USP39, USP5, UTP15, UTP20, UTP4, UTP6, VARS1,
VAV1, VAV2, VKORC1L1, VPS4A, VPS53, WARS1, WDR1, WDR3, WDR36, WDR4, WDR43, WDR46, WDR5, WDR7, WDR77, XPNPEP1, XPO5, XPO7, XPOT, XXYLT1, XYLT1, YARS1, YIF1A, YKT6, YTHDF1,
YWHAB, YWHAG, ZBED4, ZC3H15, ZDHHC3, ZMPSTE24, ZMYND19, ZNF142, ZNFX1

Gene list: GSE116810 2 V 4 SELINEXOR HUMAN
Study: GSE116810
